Organism: Homo sapiens
Source: Harmonizome dataset LINCS L1000 CMAP Signatures of Differentially Expressed Genes for Small Molecules
Set type: small molecule perturbation
Association: gene-small molecule associations by differential expression of gene following small molecule perturbation
Measurement: gene expression by L1000 assay

Increased expression (55):
1060P11.3, ABCC4, ADAM12, ADH1B, AKR1C1, AKR1C2, AKR1C3, ANKRD10, APOD, ASS1, BAMBI, C1R, CDK14, CFB, DCN, DDIT4, DNAJA3, DSP, ENPP4, FABP4, FHL1, GFOD1, GLS, GPX3, GSTT1,
HOPX, ID2, ID3, IL1R1, KRT7, LRRC1, MAN1A1, MAN2A1, MTSS1, MXI1, PAPSS2, PDGFRA, PDLIM3, PLA2G2A, PLEKHA5, PTGIS, PTP4A3, RGS5, RHOBTB3, SCGB1D2, SOX4, SPON2, STOM, TFPI, TGFBR3,
TMT1A, VGLL1, YBX3, ZBTB16, ZHX2

Decreased expression (47):
- SOX9 (SRY-box transcription factor 9)
- ARL4C (ARF like GTPase 4C)
- LEFTY1 (left-right determination factor 1)
- TGFBR2 (transforming growth factor beta receptor 2)
- MAFF (MAF bZIP transcription factor F)
- PHLDA1 (pleckstrin homology like domain family A member 1)
- HMGA1 (high mobility group AT-hook 1)
- TM4SF1 (transmembrane 4 L six family member 1)
- KCTD12 (potassium channel tetramerization domain containing 12)
- NELL2 (neural EGFL like 2)
- EGR2 (early growth response 2)
- RTN1 (reticulon 1)
- JUN (Jun proto-oncogene, AP-1 transcription factor subunit)
- CCN1 (cellular communication network factor 1)
- DUSP6 (dual specificity phosphatase 6)
- SGK1 (serum/glucocorticoid regulated kinase 1)
- PRNP (prion protein (Kanno blood group))
- PHLDA2 (pleckstrin homology like domain family A member 2)
- CCND1 (cyclin D1)
- ARHGDIA (Rho GDP dissociation inhibitor alpha)
- FOSL1 (FOS like 1, AP-1 transcription factor subunit)
- TLR4 (toll like receptor 4)
- EPHA2 (EPH receptor A2)
- IER3 (immediate early response 3)
- ZYX (zyxin)
- POPDC3 (popeye domain cAMP effector 3)
- PMAIP1 (phorbol-12-myristate-13-acetate-induced protein 1)
- TFF3 (trefoil factor 3)
- PLAUR (plasminogen activator, urokinase receptor)
- HMGA2 (high mobility group AT-hook 2)
- KPNA4 (karyopherin subunit alpha 4)
- EMP1 (epithelial membrane protein 1)
- GNA13 (G protein subunit alpha 13)
- CEACAM6 (CEA cell adhesion molecule 6)
- SRGN (serglycin)
- KYNU (kynureninase)
- SAMHD1 (SAM and HD domain containing deoxynucleoside triphosphate triphosphohydrolase 1)
- GPNMB (glycoprotein nmb)
- CCL2 (C-C motif chemokine ligand 2)
- MYC (MYC proto-oncogene, bHLH transcription factor)
- MARCKS (myristoylated alanine rich protein kinase C substrate)
- STX1A (syntaxin 1A)
- SPRY2 (sprouty RTK signaling antagonist 2)
- PEX11A (peroxisomal biogenesis factor 11 alpha)
- ADRB2 (adrenoceptor beta 2)
- APOE (apolipoprotein E)
- MCL1 (MCL1 apoptosis regulator, BCL2 family member)

Set: BRD-K37687095_AZD-8330_HS578T_3_h_0.04_um
